Organism: Homo sapiens
Source: Harmonizome dataset LINCS L1000 CMAP Signatures of Differentially Expressed Genes for Small Molecules
Set type: small molecule perturbation
Association: gene-small molecule associations by differential expression of gene following small molecule perturbation
Measurement: gene expression by L1000 assay

Increased expression (18):
- RNASE1 (ribonuclease A family member 1, pancreatic)
- 1060P11.3
- GPM6B (glycoprotein M6B)
- CH25H (cholesterol 25-hydroxylase)
- SLC3A1 (solute carrier family 3 member 1)
- LDB2 (LIM domain binding 2)
- CLEC3B (C-type lectin domain family 3 member B)
- RGS20 (regulator of G protein signaling 20)
- SLC2A3 (solute carrier family 2 member 3)
- PRSS3 (serine protease 3)
- ADD3 (adducin 3)
- GEM (GTP binding protein overexpressed in skeletal muscle)
- TRIB2 (tribbles pseudokinase 2)
- PLIN2 (perilipin 2)
- PENK (proenkephalin)
- STC2 (stanniocalcin 2)
- GAGE3
- SFRP4 (secreted frizzled related protein 4)

Decreased expression (7):
PLAC8, KYNU, FSD1, PCP4, NXN, ALDH1A3, SLC27A2

Set: BRD-K90333595_-666_MCF7_6.0_h_10.0_um
